Organism: Homo sapiens
Source: Enrichr library LINCS L1000 Chem Pert
Set type: genes differentially expressed after treatment with a drug or compound
Resource: https://clue.io/

Up-regulated or higher (18):
- ABR (ABR activator of RhoGEF and GTPase)
- ADRA2A (adrenoceptor alpha 2A)
- ALDH3A2 (aldehyde dehydrogenase 3 family member A2)
- CCND2 (cyclin D2)
- CLIP1 (CAP-Gly domain containing linker protein 1)
- DDX31 (DEAD-box helicase 31)
- DNMT1 (DNA methyltransferase 1)
- DR1 (down-regulator of transcription 1)
- HNRNPR (heterogeneous nuclear ribonucleoprotein R)
- HUNK (hormonally up-regulated Neu-associated kinase)
- ILF2 (interleukin enhancer binding factor 2)
- KAT8 (lysine acetyltransferase 8)
- NCAPD2 (non-SMC condensin I complex subunit D2)
- PDK3 (pyruvate dehydrogenase kinase 3)
- PRDM10 (PR/SET domain 10)
- PRDM16 (PR/SET domain 16)
- PTPRJ (protein tyrosine phosphatase receptor type J)
- SULT1E1 (sulfotransferase family 1E member 1)

Down-regulated or lower (19):
ABCE1, AK2, ARHGAP25, ARPP19, ASGR2, BNC2, BRCA1, C6orf62, CASP10, CLN5, DCTN5, DPT, GPATCH8, HNRNPL, NALF2, NR2F6, PMPCA, PNLIPRP2, RARB

Gene set: CPC006 PC3 6H-py 7715-11.1
